Set: Levobupivacaine (hydrochloride)_A-427
Species: Homo sapiens
Database: Harmonizome dataset Tahoe Therapeutics Tahoe 100M Perturbation Atlas
Description: Levobupivacaine (hydrochloride) perturbation in A-427 cell line (Tahoe Therapeutics)
Set type: drug perturbation
Association: gene-drug perturbation associations by differential expression of gene following drug perturbation
Measurement: gene expression by RNA-seq

Increased expression (100):
EEF2, AREG, SLC2A3, RACK1, HSP90AB1, YBX1, TXNRD1, HNRNPA2B1, CSNK1A1, AKAP9, ITGB1, KIF5B, PDK4, EGLN1, CCNL1, KLC1, TPM3, MARCHF6, RPL3, ZBTB20, NUP58, ATP11A, PNN, GASK1B, PCM1,
NCKAP1, MED13L, CHD1, ADAM17, HSPA8, SREK1, PABPC1, EEF1A1, XPO1, DDB2, RAB6A, HNRNPA1, CENPF, TAF1D, FAR1, COG5, KLHL24, THOC1, OXR1, KDM3A, WRN, MAP3K2, RPL13A, CDK19, YEATS2,
POLR2A, PPP2R2A, FXR1, BIRC6, RBPJ, NACA, RBM26, FTH1, SLC49A4, PNISR, ARRDC3, HUWE1, EPHA6, RASA2, UBA6, KIF3A, GOLGA4, PRPF39, SERINC1, TBK1, ANKRD36, PJA2, PCBP2, CAMTA1, GABARAPL1,
PUM2, EIF4B, PPP1R12B, KMT2E, DSPP, EDN1, CAND1, BRWD1, BIRC2, CEP95, CSDE1, WDR43, CPOX, SET, POLR2B, STRN, RALGAPA1, NPM1, RB1CC1, HNRNPUL2, FLNA, PPP1R12A, NDUFV2, LOC112694756, TPR

Decreased expression (100):
SEMA3A, NLGN1, GAPDH, SCD, TMSB10, HMGA2, HSP90B1, PDE4D, ACTG1, HSP90AA1, MMP12, PCDH7, SMURF2, ZNF804A, ROBO2, VIM, DPYD, RASAL2, RAB7A, NHSL1, CUBN, PITPNC1, SEMA3C, EHBP1, PTMA,
SERPINB2, SLC38A2, ERC1, LRRTM4, YAP1, SLC7A11, JMJD1C, CANX, IFIH1, EGR1, SRGAP1, DST, ANKRD12, RIMS2, HSPA5, MAP1B, CUX1, ADIPOR2, EIF4G3, ZSWIM6, S100A10, CSMD3, TPT1, INTS6, SYT1,
TBL1XR1, R3HDM2, FTL, L3MBTL4, P3H2, ASPH, NAV3, NAP1L1, KCNQ5, CCND1, GNB1, DLC1, RABGAP1L, ANKS1B, DOCK1, UBE2E2, VTI1A, MSRB3, PCLO, MACF1, LRMDA, LPP, AGAP1, DTNA, ROCK2,
TPM4, ANKRD17, NABP1, HMGA1, ARID1B, DDIT3, PRIM2, TANC2, EDARADD, CCSER1, TENM3, HSPB1, SETX, RPS6, LRPPRC, MYL12B, RPS8, LOC102724023, H3-3B, CAP1, DIAPH2, TUBA1B, CALR, IMMP2L, ITGA2
